# Recql4 Knockdown Sirna Ovarian GSE153839 1

Organism: Homo sapiens
Source: Enrichr library RNAseq Automatic GEO Signatures Human
Set type: genes differentially expressed between conditions of a GEO RNA-seq study

Up-regulated or higher (250):
LRRN4, SC5D, PTPN14, GALNT7, COL12A1, HCLS1, C1QTNF1, TRAF4, WNK4, TRIM55, ABCA13, HSD11B1, RPL18A, ANKRD30BL, HMOX1, TMEM132A, SPATA20, RAC2, NUAK1, PMEPA1, CSF2, CCN1, ITPR2, IGFBP7, SP8,
RBM24, KDM5B, KRT80, RP11-95M15.2, SNAPC1, CXCL1, CACNA1S, PPEF2, JARID2, HIP1R, MAP3K7CL, MAMLD1, TNS3, LRP4, EPDR1, CSMD3, C1QTNF3-AMACR, DIRC3, TAGLN2, FDFT1, SHISA9, IER3, SEMA3E, FAS, PPP2R3A,
FDPS, PCNX2, GPC1, APOBEC3C, COMT, KRT15, FXYD5, PSG5, MAMDC2, SHANK1, MAP2, HMGCS1, CD163L1, QPCT, ZFPM1, UNC13D, NOG, ROBO4, IRS1, MAFK, EPHB1, RHBDF2, SYTL2, RDH11, TCF7,
LPIN1, KIAA1217, PPP1R14B, UROD, ALOX5AP, CD82, BMP2, SPSB1, ADAM12, FSTL3, LIF, RPLP2, SH2D2A, HLA-A, P3H2, KSR2, TRPM2, SPP1, FTL, TGFBI, PHLDA3, NRSN1, LPAR5, TNFRSF11B, MVK,
PXDN, ADAMTS6, CLEC11A, NINJ1, KDM6B, TNC, CSRNP1, HIC1, UBE2F, DKK3, PTPN22, FAU, CTSS, ITGB5, CYTH4, NGFR, WIPI1, HLA-C, TRPV4, SYNPO, SLC2A1, TPCN1, S100A2, TPST2, LIMA1,
EPHB2, RPS19, LRRC20, PTGFRN, RRM2B, TFDP2, ELAPOR1, SEMA7A, DGKD, THBS1, BBC3, ARL4C, LCP1, BTG2, IGFBP5, TMEM92, AGRN, ITM2C, AJUBA, BAK1, KRT81, WNT5A, DRGX, MCAM, ASPHD2,
ANK3, UBE2J2, SLC25A39, WNT7A, FOXD1, YBX3, AMPD3, ORMDL3, ZC3H12A, JUND, GADD45A, DNER, KLF4, SCD, PRSS23, PLLP, GPR87, MPP4, COL27A1, C1orf116, CDH4, AKAP12, ITM2B, PDLIM4, ACSF2,
STAC, TSC22D2, RBFOX3, COL5A1, IL32, ABCA1, HOMER2, ADAM8, PRDX5, DDR1, FKBP1A, DUSP5, SCARF1, GBP2, HLA-B, NT5DC2, SH3BP5L, FAM131A, GLIS3, CDH5, MELTF, ATP13A2, INSC, FDXR, CDKN1A,
ACAT2, PRAG1, UBALD2, STXBP2, CYBA, SNAI2, STC1, FADS2, DOCK9, LRRC17, GALNT2, CHST2, IDI1, TIGAR, GDPD5, SULF2, COL7A1, CCN2, LIMS1, ZSCAN18, HMGCR, FJX1, MYH16, SUGCT, MAN2B1,
SESN1, DSE, TTYH3, SERPINB7, NFIX, GPX3, SUMF1, PDLIM7, SPARC, PALM2AKAP2, COL13A1, STARD10, SORCS2, SLC1A3, FURIN, NEGR1, OTUB2, GFPT2, KCNK1, TGFA, FLG, TENM2, NTN4, HOXB2, TLE4

Down-regulated or lower (250):
IGFBP3, OTUD7B, ZNF45, USF3, PNMA2, CELF1, DLG1, PAQR5, AGO1, TMEM164, ARFGEF3, ARHGAP31, PTPRJ, KIF18B, ATP1B3, NALCN, PAQR4, CDK2, ZNF318, DPYSL2, STMN3, SERTAD2, PTPRB, RFK, KDELR2,
MAFB, CAV1, SLC20A1, STAG1, HELZ, SUSD5, LPAR1, FAM168B, DUSP4, SRPK1, SERPINB2, NNT, SPTBN1, SLIT2, LOX, HMGN2, SLCO4A1, DDIT4L, CCDC80, TRIOBP, WDR55, TMOD2, CLMP, FNIP2, ATP2B4,
DOP1B, ZNF652, RUBCN, THBD, SFRP1, BTBD7, RRM1, SLC9A3, CAPRIN2, CREB3L2, FOXK1, ADIRF, WEE1, SLC38A2, ADD2, CYP27C1, ARPP19, LARP1, E2F2, NF1, TCF19, WDR76, SERPINE1, FARP1, RAD18,
DOCK5, RP11-415I12.2, HNRNPA0, POGZ, IGFBP1, RAPGEF3, EMP2, ITGA6, PTP4A1, RAP2C, CBL, CRK, HELLS, UBE4A, FOXF1, OPHN1, ARHGEF11, AP000769.1, FAM111A, LMO7, RAPH1, CD59, USP31, EHHADH, AC027682.1,
GATAD2B, C1orf115, NPEPPS, MKI67, EMSY, SLC7A5, AC069513.1, SNRK, LRRC8A, RP11-460N11.2, FAM167A, FBN2, CLSPN, TMEM263, LEPROTL1, HPS3, AC010970.2, NAV2, GSK3B, TRIM44, RRP1B, STEAP3, GNB1, DHRS3, AC127070.1,
SMURF2, MUC4, MAP1B, AFAP1, PLCE1, FUT8, LIMK1, SRGAP1, MEGF6, ZNF286A, ZBED6, RBFOX2, SLC30A4, RCOR1, EDEM1, ADCY9, ADAR, RIMOC1, DCBLD2, FNBP1, GPRC5A, GDA, RGPD2, AHNAK2, KANK2,
SPON1, HNRNPUL2, LARP4, ITGB8, COPS8, RETREG3, ENO2, C6orf120, SLC1A4, RNF169, LMBRD2, IGFBP6, E2F8, CDH6, NBPF19, NT5DC3, SENP1, LIMCH1, NFIA, VGLL4, SMYD2, PBRM1, SUPT16H, C1orf21, CASP2,
F3, NPIPB5, PM20D2, POU2F1, ARHGEF12, VPS53, ATL3, CBFB, SPTLC2, PLXNA2, CBX5, AGO2, MTSS1, HIPK2, AKR1C1, NUP58, NFAT5, LIN7C, NFYC, MACIR, ZNF28, EIF4B, OGT, SLC5A3, SGK1,
FLRT2, ABCA3, RPS7, CTSB, KLF7, NIBAN1, INO80D, ID1, CCNE2, L1CAM, SKAP2, KIAA1671, PRDX1, SFT2D2, EFNA5, MFAP5, FAT4, ARHGAP29, LIG3, AK5, TGS1, LARP4B, ARHGAP23, ZNF629, USP13,
EMP1, RECQL4, FOXL1, TXLNA, DDX6, WBP1L, ANXA2, PHLDA1, SKI, TTC28, LCLAT1, ITGB3, AIDA, DENND3, CRKL, NQO1, TIMP3, CHST3, B4GALT5, FMNL2, TTC4, FILIP1L, AHNAK, DAG1, BLTP3A

Study: GSE153839
